A549 AURORA A INHIBITOR I 10NM 72H
Homo sapiens, Enrichr library Sciplex Drug Perturbation Signatures 2025

Set type: genes differentially expressed after treatment with a drug or compound
Resource: https://jaspar.elixir.no/

Up-regulated or higher (500):
ACAD10, ACOT7, ACTG1, ADAM23, ADAM9, AFF1, AFF4, AGFG1, AGR2, AHCTF1, AHCYL2, AK7, AKAP12, AKT3, ALCAM, ALDH3A2, ALDH3B1, ALG13, ANK3, ANXA2, AP2B1, APAF1, AQR, ARF4, ARHGAP12,
ARHGAP21, ARHGAP9, ARHGEF28, ARID1B, ARL5B, ARRB1, ATXN3, AVPI1, BAIAP2L1, BBS9, BCAS3, BCLAF3, BICD1, BMPR1B, BRPF3, BTG1, BTRC, C1D, C1RL, C2CD5, CA12, CACNA1D, CALU, CAMK2N1, CAPZA1,
CARS1, CATSPERB, CAVIN1, CCDC92, CD109, CD55, CD99L2, CDC42BPA, CDK19, CDKL1, CDKL5, CERS6, CHD9, CHEK2, CLIP2, CLYBL, CNST, CNTN1, CNTNAP3, CNTNAP3B, COA1, COL4A5, COPA, CORIN, CORO1C,
CP, CPLANE1, CREB1, CREB3L2, CRIM1, CSTF3, CSTPP1, CTDSPL, CTNNA1, CTNNB1, CTSL, CUL5, CYB5B, CYP24A1, CYP3A5, CYSTM1, DCAF6, DDX52, DENND4C, DGKD, DHX32, DIS3L2, DKK1, DNAAF9, DOCK1,
DPP9, DPY19L3, DSCAM, DSCAML1, DTNB, DUSP16, DUSP4, DUSP5, DYM, ECD, EEF1B2, EFHC1, EHBP1, EHD1, EIF2AK3, EIF4A3, EIF4G3, ELMO1, ENC1, ENOSF1, EPC1, EPHA2, ERBIN, ERC2, ERCC1,
ERP44, ERRFI1, ESYT2, ETF1, EVA1C, EZR, F5, FA2H, FAM107B, FAM114A1, FAM222B, FANCL, FARP2, FBXL2, FBXL20, FBXO16, FBXW7, FCGBP, FCHO2, FGA, FGG, FGL1, FILIP1, FLVCR1, FNDC3B,
FNIP2, FOSL1, FOSL2, FOXK1, FOXN2, FUBP3, GABRB3, GALK2, GALNT15, GAPVD1, GCC2, GCFC2, GCLC, GDI2, GEN1, GFPT1, GGNBP2, GK5, GOLGB1, GPCPD1, GPRC5A, GRAMD1A, GRAMD1B, GRB10, GULP1,
HDAC4, HDAC8, HDLBP, HMBOX1, HMGCS1, HNF4G, HNRNPC, HOOK2, HSPA8, IARS2, IDI1, IGFBP3, IGFBP4, IL1R1, IMMP2L, INVS, IQCB1, IQCJ-SCHIP1, IQGAP2, IRS2, ITFG1, ITGA3, ITGB1, ITGB4, ITGB5,
JARID2, JAZF1, JMY, KANK1, KAT6A, KDM2A, KDM4C, KIAA0319, KIAA0319L, KIFC3, KLHL5, KPNA4, KRIT1, LETMD1, LGALS3BP, LITAF, LMCD1, LOC102724023, LPGAT1, LRMDA, LRP1B, LRRFIP1, LRRFIP2, LTAP1, LTBR,
LUC7L, MACF1, MACROD2, MAGI3, MAML3, MAP2K4, MAP3K14, MAP3K2, MAP3K8, MAPK1IP1L, MAPKAP1, MAST4, MBNL1, MBTD1, MCU, MEF2D, MFHAS1, MGLL, MINDY2, MIPOL1, MRPL13, MTDH, MTHFD1L, MTUS1, MUC13,
MUC5AC, MUC5B, MXD4, MYADM, MYH9, MYO1D, MYO9A, MYO9B, NAP1L1, NBAS, NCEH1, NCOA1, NCOA3, NCOA7, NDFIP1, NEB, NECTIN2, NEMF, NETO2, NFAT5, NFE2L2, NFIA, NFX1, NHS, NINL,
NOSTRIN, NR1D2, NR4A1, NR4A2, NR4A3, NRP1, NSD3, NSRP1, NSUN6, NT5C2, NTN4, NUBPL, NUDT19, NUP214, OPHN1, OPN3, ORC4, OSBPL10, OXSR1, P3H2, PABPC1, PACS1, PAIP2, PALLD, PAPPA,
PBX1, PCED1B, PCGF5, PCNX2, PDE10A, PDE1C, PDE4B, PDE4D, PDE7A, PDE8A, PDIA3, PDK4, PDLIM5, PDSS2, PDXDC1, PHF20, PHKB, PHLPP2, PIAS2, PICALM, PIKFYVE, PIP5K1A, PLAUR, PLD3, PLEKHA5,
PLPP3, PNISR, POFUT3, PON2, PPIB, PPP2R2C, PPP2R3C, PPP2R5C, PPP3CA, PPP4R3A, PRKCSH, PRKRA, PRPF6, PSMD5, PSME3IP1, PTGS2, PTK2, PTPRF, PTPRK, RAB1A, RALA, RALGAPA1, RALGAPA2, RAP1B, RBM26,
RBM39, RBMS2, RCN1, RERE, RETREG3, RGS17, RHPN2, RIOK3, RNASEH1, RNF145, RNF149, RNF19A, RNF217, RNLS, RPL15, RPL37, RPLP1, RPS19, RPS6KA3, RPS6KA6, RPS9, RRAS2, RSL24D1, SCAMP1, SEC11A,
SEC23B, SEC23IP, SEC31A, SEC63, SELENOF, SEMA3C, SEPTIN7, SERGEF, SESTD1, SGMS1, SIRT1, SKIL, SLC22A3, SLC23A1, SLC2A13, SLC2A3, SLC35F5, SLC38A1, SLC7A11, SLCO3A1, SMARCA4, SMC5, SMIM14, SMOC1, SMYD3,
SNAP25, SND1, SNED1, SNX6, SOCS4, SOX4, SP3, SPAG9, SPATA7, SPINT2, SPRED2, SRFBP1, SSR1, SSR4, STAG2, STAT3, STK24, STRN, STRN3, STT3B, STX5, SUCLG2, SVEP1, SVIL, SYAP1,
SYNE2, TAF3, TANC2, TBC1D4, TBC1D8, TBK1, TBL1X, TCF12, TCP11L2, TENM3, TFPI, TGFBI, THSD4, THSD7A, TIGAR, TIPARP, TLK1, TLK2, TM9SF3, TMC7, TMEM41B, TMEM51, TNFRSF10B, TNFRSF21, TNFSF15,
TNIP1, TNPO1, TNPO3, TNRC6B, TOM1L1, TOM1L2, TOP3A, TPD52L1, TPI1, TPM1, TPM4, TPT1, TRA2B, TRAK1, TSG101, TSPAN14, TSPAN3, TTC39B, TTLL6, UBE2E2, UBE3C, UBXN4, UGGT2, UIMC1, ULK2,
USP3, USP4, USP47, USP8, VASP, VCAN, VCL, VPS53, VSIG2, WDR59, WDR82, WSB1, WWP1, XBP1, XIAP, XPO6, YWHAE, YWHAZ, ZBTB20, ZC3H12C, ZER1, ZNF280D, ZNF281, ZNF518A, ZNRF1

Down-regulated or lower (500):
ABCC1, ABCC2, ABCC3, ABL1, ABTB2, ABTB3, ACACA, ACBD6, ACSL3, ACTN4, ACTR2, ACTR3, ACVR1, ADNP, AHCYL1, AHNAK, AK1, AKAP1, AKR1B1, AKR1B10, AKR1C1, AKR1C2, AKR1C3, ALDH1A1, ALDH3A1,
ANKRD11, ANP32B, ANXA4, AP2A2, AP2S1, APP, ARHGAP11B, ARHGAP35, ARHGAP5, ARID4B, ARMH3, ARPC2, ASAP1, ASH1L, ASPH, ASPM, ATAD2, ATG7, ATP2A2, ATP5MC1, ATP6V0E1, ATRN, ATXN1, AUTS2, B4GALT5,
BABAM2, BCCIP, BCL2L1, BIRC6, BLTP2, BMPR1A, BMPR2, BRCA1, BRI3BP, BRIP1, BUB1B, BUD23, C2CD3, CAAP1, CALR, CAMKMT, CANX, CAPN7, CAPNS1, CARMIL1, CBX3, CCAR1, CCDC57, CCND1, CD81,
CDC25C, CDC37, CDC42SE2, CDKAL1, CEACAM6, CENPB, CENPE, CENPF, CEP128, CHCHD2, CHUK, CKAP4, CKAP5, CLASP1, CLCN3, CLCN7, CLIP1, CLNS1A, CLSTN1, CLTC, CMIP, COX8A, CPSF3, CTBP2, CUEDC1,
CYRIB, DBT, DCDC2, DCTN2, DDX46, DEPDC1B, DGKG, DHDDS, DHX15, DIAPH3, DICER1, DLG5, DLGAP5, DNA2, DNAJB14, DNAJC5, DNM2, DNMT3A, DOCK7, DST, DYNC1H1, DYNC1LI1, E2F3, EDN1, EEIG1,
EFNA5, EHMT1, EIF2S2, EIF3B, EIF4G1, EIF5AL1, EIF5B, ENAH, ENO1, EPB41L1, EPDR1, EPHX1, EPRS1, EVI5, EXOSC5, FADS2, FAM168A, FANCC, FANCD2, FANCI, FARS2, FAU, FBL, FBXO42, FBXW4,
FGD4, FGD6, FHIP2A, FLNA, FLNB, FN1, FRAS1, FTH1, FTL, FTO, FUT8, GALNT10, GALNT2, GAPDH, GARRE1, GATAD2A, GCLM, GCNT2, GINS1, GNB1, GNPDA1, GOLGA4, GPC6, GPX2, GRB2,
GSK3B, GSPT1, GTF2F2, GTF2I, H2AZ1, H2AZ2, H3-3B, HDGF, HECTD1, HERC1, HGD, HIF1A, HIPK2, HIPK3, HJURP, HMGA1, HMGB1, HNRNPR, HP1BP3, HSF1, HSP90AA1, HSP90B1, HSPA4, HUWE1, IDH1,
IGF1R, IGF2BP1, IGF2BP3, IGSF11, IKBIP, IPO9, IQGAP1, KANSL1, KDELR1, KIAA1671, KIF13A, KIF18B, KIF3C, KIF4A, KPNA6, KRT18, KRT8, KRT81, LARP1, LGR4, LMTK2, LPCAT3, LRP6, LRPPRC, LSM14A,
LUC7L3, LYN, MALT1, MAN2A1, MAP3K3, MAP4, MAP7, MAVS, MBTPS1, MCM4, MED12, MED13, MED13L, MED27, MEGF9, MELK, MGA, MGAT5, MGST1, MIA2, MIB1, MKI67, MLLT10, MLLT3, MLPH,
MPDU1, MPG, MPHOSPH10, MRRF, MRTFA, MTCH2, MTIF2, MUSK, MYLK, MYO10, MYO19, MYO5C, MYOF, NCAPD2, NFATC3, NFE2L1, NIPBL, NOTCH3, NPM1, NQO1, NQO2, NRCAM, NRIP1, NRP2, NSMCE2,
NUCB1, NUCKS1, NUFIP2, NUP107, NUSAP1, PA2G4, PARD3, PARK7, PATJ, PCDHB16, PCNT, PCSK5, PDIA4, PDIA6, PFKFB3, PFN1, PHACTR2, PHACTR4, PHF14, PHGDH, PHIP, PHTF2, PIAS1, PILRA, PKM,
PLCE1, PLEC, PLEKHA6, PLOD2, PM20D1, PMM2, PMS1, POLA2, POLR1A, POLR2A, PPARA, PPM1G, PPP1CA, PPP1R12A, PPP2R2D, PPP3CB, PRAG1, PRC1, PRDX1, PRELID2, PRICKLE2, PRIM2, PRKCA, PRKCI, PRKD2,
PRKDC, PRKX, PRR11, PRRC2C, PSD3, PSMA1, PSMD1, PSMD12, PSMD8, PTGES3, PTGR1, PTPRA, PTTG1IP, PUM3, PYGB, RAB10, RABEP1, RAD51B, RALY, RAPGEF1, RARB, RBL1, RBM47, RBMS1, RBPMS,
RCOR1, REPS1, RHBDD3, RHOBTB1, RHOC, RNF213, RNF216, RORA, RPAP2, RPL29, RPLP0, RPLP2, RPN2, RPS16, RPS2, RPTOR, RREB1, RRP1B, RRP36, RSBN1L, RTN3, RUSC2, RUVBL1, S100A4, S100A6,
SCAF11, SEMA4B, SEPTIN10, SEPTIN6, SEPTIN9, SERBP1, SERINC5, SERPINA2, SETD5, SF3B3, SFPQ, SFTPA2, SFXN5, SH3D19, SHMT1, SIK3, SIN3A, SIPA1L3, SLC1A5, SLC27A2, SLC38A10, SLC39A11, SLC3A2, SLC6A6, SLTM,
SLX4IP, SMAD3, SMARCC1, SMC4, SMG1, SMURF1, SNX5, SOCS5, SON, SPECC1, SPOPL, SPSB1, SPTBN1, SRC, SREBF2, SRPK1, SRRM1, SRRM2, ST3GAL2, STAT5B, STIL, STK38, SULF2, SULT2B1, SYBU,
SYNJ2, SYT1, TAGLN2, TAOK1, TAPBP, TBC1D5, TBXAS1, TCEA1, TCF25, TEAD1, TET3, TFAP2A, TFDP2, TLN1, TMBIM6, TMEM135, TMEM192, TMSB10, TNKS, TNRC18, TNRC6A, TNS3, TOB1, TOP2A, TPST1,
TPX2, TRAF3, TRAM1, TRAP1, TRAPPC1, TRAPPC9, TRIM44, TRUB2, TUBA1B, TUBB, TXNRD1, U2SURP, UBA2, UBC, UBE2D2, UBE2G1, UBE2H, UBE2R2, UBL4A, UBTF, UGDH, UMPS, UQCRFS1, USP22, USP34,
USP49, USP7, VDAC1, VEZT, VIM, VPS35, VPS72, WDFY2, WDR62, WDR70, WRN, WWOX, WWTR1, XPO1, XPO5, XRCC4, XRCC6, YWHAB, ZBTB7A, ZFAND3, ZKSCAN1, ZMYM2, ZNF207, ZNF562, ZRANB3
